# Clozapine-95 mg/kg in CMC-Rat-Heart-1d

Organism: Rattus norvegicus
Source: Enrichr library DrugMatrix
Set type: genes differentially expressed in rat or human cells and tissues after a compound
Resource: https://ntp.niehs.nih.gov/drugmatrix/

Up-regulated or higher (268):
Acaa2, Acadl, Acadm, Acadvl, Acat1, Acox1, Acta1, Actn2, Adora3, Afg3l2, Agrn, Akr1b1, Alas1, Alas2, Aldh6a1, Alpk3, Amfr, Ankmy2, Anp32e, Anpep, Anxa5, Ap1s2, Ap2m1, Apoe, Arl8b,
Atad1, Atp1b1, Atp2b1, Atp5f1a, Bhlhe41, Bnip3l, Brox, Bud31, C13h1orf115, C1h19orf12, C1qb, C1qbp, C20h6orf136, Capn15, Cav1, Ccdc80, Ccl6, Ccng1, Cd63, Cdh13, Cept1, Cert1, Clic2, Clic5, Clu,
Cox8b, Cpd, Cpt1b, Cr1l, Cryab, Cs, Csrp3, Ctnnal1, Ctsf, Ctsh, Cul3, Cxxc5, Dab2ip, Dcn, Ddc, Dennd5a, Dlat, Dlc1, Dnajb9, Dnpep, Dock9, Dpagt1, Dram2, Dsp, Efr3a,
Egln1, Eif5, Emc10, Emc2, Etf1, Fam89b, Fbln2, Fcgrt, Fhl1, Folr1, Fth1, Fundc1, Fyttd1, G3bp2, Gda, Glod5, Glul, Gnb1, Gpc1, Gpcpd1, Gpnmb, Gpr21, Gpx3, Gspt1, Gstp1,
Hadh, Hadhb, Herpud1, Hip1, Hopx, Hprt1, Hrc, Hrg, Hspa8, Hspb6, Htra3, Idh3g, Inha, Inhbe, Inpp5j, Ip6k1, Isca1, Ivd, Ivns1abp, Jade1, Jam2, Kat2b, Kcna2, Klc1, Klf9,
Laptm4b, Larp4b, Ldb3, Ldhal1, Lgals3, Lmod2, LOC100125365, LOC120101643, Lsm14a, Ltbp4, Luc7l2, Lypla1, Lyve1, Maml3, Marchf6, Mavs, Mfap5, Mfn1, Micos10, Mllt6, Mmp2, Mmrn2, Mob4, Mpc1, Mrfap1,
Mrps35, Mrps9, Mtch2, Mtx2, Mybpc3, Myh9, Mylk3, Mypn, Ncoa1, Ndufa10l1, Ndufb10, Nedd4, Nit2, Nlgn2, Nptxr, Nr1d2, Pabir1, Pan3, Pde4dip, Pdia3, Pdk2, Pdlim3, Pdp1, Pecr, Pgap6,
Pitpnb, Pmp22, Pmpca, Pnpla2, Pofut2, Pole4, Popdc2, Ppfibp1, Ppp1cb, Ppp2cb, Prkar1a, Prkar2a, Prodh1, Prph, Psmd12, Ptgds, Ptp4a3, Ptpn11, Pyroxd2, Ramp2, Rbbp6, Rbbp7, Rbm39, Rere, Retsat,
Rexo4, Rheb, Rhot1, Rnase4, Rnf10, Rpl23, Rpp14, Rrp7a, S100a4, S100b, Sars1, Scn4a, Scn7a, Scp2, Sdcbp, Sdhb, Selenop, Serf2, Sertad2, Slc25a3, Slc2a4, Slc35f5, Sln, Slu7, Snx3,
Snx33, Sorbs1, Sorbs2, Spop, Spp1, Srsf11, Stat3, Suclg1, Sult1a1, Sypl1, Sytl2, Tacr1, Tfrc, Tie1, Tigar, Timm8a1, Tle5, Tmem38a, Tmem41a, Tmem65, Tnfsf12, Tnni3, Tns1, Tpt1, Trak1,
Trappc13, Tspan12, Ttn, Tyrobp, Ubl3, Ubqln4, Ubr5, Ucp2, Uqcrc2, Use1, Usp14, Usp2, Vdac2, Vps29, Ypel3, Ywhah, Zfand6, Zfp36l2

Down-regulated or lower (331):
Trappc2l, Myadml2, Ndufb7, Ift43, Selenoh, Sparc, Mrpl15, Ybx1, Mbd3, Samm50, Rab11b, Necap1, Akt1, Casq2, Rpl10, Phospho1, Abcf1, Cope, Ldaf1, Cnn1, Snapin, Ppa1, Snrpel1, Bsg, Urod,
Chmp6, Ugp2, Rpl12, Fitm1, Dstn, Tnfrsf12a, Maf1, Itga8, Fam162a, Ythdf3, Chmp5, Zfp330, Mrpl45, Lamtor3, Rela, Sumo3, Lrpprc, Arf5, Tln2, Rangrf, Kdelr1, Echs1, Tsc22d4, Nme1, Gmpr,
Tmem223, Atp5pb, Amhr2, Cidea, Mrps7, Hspe1, Pdcd6ip, Tubb4b, Atp5mc1, Fhl2, Ppp2ca, Eef2, Lrrfip2, Rps11, Tubb5, Aoc3, Slain2, Psmc1, Acsl1, Tmed9, Lum, Dynll1, Coq3, Grpel1, Qki,
Rps17, Ldha, Tgm2, Exosc4, Cox7b, Sod1, Tpm2, Ndufv2, Churc1, G0s2, Eln, Manf, Pcolce, Cavin2, LOC685548, Tagln2, Timm21, Selenof, Cops9, Npm1, Plpp3, Klhl41, Rpl29, Rps19, Pdlim4,
Atp5f1d, Vdac3, Dus1l, Uqcc1, Itm2c, Lsm5, Rock2, Eef1g, Rack1, Rtl8a, Rps10, Psma5, Txnip, Txn1, Tmem11, Mlip, Eif4a1, Sub1, Ybx3, Copz1, Esd, Fasn, Trpc4ap, Ndufa3, Pdk4,
Ndufb5, Fads3, Ndufaf8, Coq7, Hnrnpm, Baat, Usp5, RGD1565157, Arid2, Hmga2, Rad23b, Napa, Penk, Dot1l, Phb2, Psma4, Wdr18, Trappc5, Rps8, Uso1, Nap1l4, Ndufs7, Csrp1, Rps20, Cox5a,
Miga2, Tspan3, Wsb2, RT1-Da, Nsa2, Mag, Ndufb8, Ppp2r1b, Col5a3, Atp5mc2, Ppp1r18, Rhoa, Rps6, Mcrip2, Psmd2, Atp5po, Smtn, Ehd4, Cd74, Rpl32, Col6a1, Bzw2, Kmt2b, Tcp1, Hk1,
Pdlim1, Rps3a, Cyp51, Sert1, Gsta2, Ccn2, Ltap1, Abhd8, Sgta, Hspa5, Crym, Phlda1, Rrad, Lgals3bp, Cdip1, Xirp1, Fbln5, Lamp1, Src, Ccn3, Btf3, Dusp3, Mdh2, Cxcl12, Trim72,
Smad5, Sdhd, Copb2, Gbe1, Ccnd2, Timm13, Ntmt1, Acyp1, Slc4a3, Gja1, Rps15, Ndufa5, Cox17, Col6a3, Itga7, Vegfb, Polr2f, Acot13, Nme2, Babam2, Plpp7, Tmem141, Apln, Iqsec2, Crat,
Irf7, Ppif, Hltf, Rpl39, Fblim1, Mrps5, Apoo, Myl3, C1h11orf58, Nnt, Tsc22d1, Sgcb, Pkdcc, Casq1, Tceal9, Nfib, Phldb1, Fgl2, Pln, Araf, Cisd1, Rpl10a, LOC690109, Uqcrh, Smyd2,
Ptcd3, Sec11a, Phpt1, Eif2s1, Lmcd1, Ran, Tnni3k, Kmt5c, Lamtor1, Paqr6, Kank1, Hsbp1, Tagln, Timm10, Shmt2, Palm2akap2, Psme1, Abi1, Atp5f1c, Lrrfip1, Vim, Rpsa, Macrod1, Dyrk2, Hmgn1,
Cavin3, Dhrs7c, Pfdn5, Bmal1, Ckm, Atp5mf, Raly, RGD1561181, Cfl1, Col4a5, Tceal8, Rcan2, Itgb1bp2, Cog2, Psmb3, Cavin1, Efnb3, Srsf5, Tln1, Tmed7, Acads, Eci3, Slc25a4, Mrps24, Gipc2,
Mrpl27, Tpm4, Snrpb, Akr1a1, Acta2, Rbis, Abi3bp, Fbxw5, Ghdc, Nrep, Psmd3, Grn, Igfbp3, RGD1564906, Mrpl18, Psma2, Rbpms, Atp5mc3, Fermt2, Ibsp, Timm17a, Hspb8, Flna, Mfge8, Csde1,
Slc4a1ap, Obscn, Mgp, Sh3bgr, Myh11, Tmem82
